# TP53INP2_OE_GDS5054_545_mouse_skeletal muscle

Organism: Mus musculus (genes given as human orthologs)
Source: Harmonizome dataset GEO Signatures of Differentially Expressed Genes for Gene Perturbations
Set type: gene perturbation
Association: gene-gene associations by differential expression of gene A following perturbation of gene B
Measurement: gene expression by microarray

Increased expression (235):
PPP1R10, TNFRSF12A, SLC35B1, KNL1, RTEL1, COL6A3, DOCK2, RASD2, ANTXR1, GJB1, GLO1, TMEM218, KLF2, WDR59, CADM1, EPS15, CEPT1, PTDSS2, SLC7A2, PRELP, DCK, AARS2, LGI2, ANKRD1, UBIAD1,
MRPL14, ID1, AMFR, TRMT5, ANKRD37, POLR3H, USF3, MYOD1, TUFM, SLC20A1, SAC3D1, TTC28, MPPED2, PWWP2B, ALB, CHAF1B, CNBD2, AKAP12, ESRRG, VTN, DDIT4L, SYP, CLMN, EXPH5, IRX3,
INPP4B, BAALC, MRPS5, XBP1, TPRA1, NSF, HTRA4, AMBN, SINHCAF, C8orf33, CD93, ENTR1, CDK18, MRTFA, XIRP1, BNC1, CHID1, CD44, MCM2, SHISA2, EMP1, WNT9A, KBTBD4, CCDC166, CPEB1,
RPS15, TRAIP, ATP6V1A, PCDHA1, EPN2, SLC71A2, RANBP6, NHLRC1, ARHGEF10, PPARGC1B, AHNAK2, MSS51, TMEM185B, ASB18, DKK3, FOSL2, FAM110B, DHX37, SLC1A1, CPB2, SNX17, TMEM130, ASL, F2R, RAB33B,
OCIAD2, GEM, CHAD, RPL13A, OR4E2, FBN1, OR10J5, B4GALNT2, IRGM, FRRS1, TBC1D4, KCNG4, ACSF3, FBXW7, PTPN3, ABTB2, KIDINS220, KLHL30, CNKSR3, TXLNA, TTI1, SLC60A2, EXOC5, SERTAD4, OTUD1,
MYRFL, GOLGA7, PDE1C, FAM171B, APOLD1, GCK, PPP1R27, SMCO2, FGA, IL15, SUPT7L, PIP, ZBTB1, ZNF770, FAF1, DBX1, GFPT2, CRLF1, MOB3A, RGS17, CAPN7, CD68, NR4A3, UCHL1, ANGPT1,
PGK1, NDUFA8, CYP4F22, LCK, SHISA4, AHSA1, ARID5A, API5, UGT2B28, EDA2R, P4HA2, CD248, SYNPO2L, GABBR1, EMILIN2, FZD7, FOS, AZIN1, BHLHE40, ACSL3, FAP, MRPS17, MAP1B, KIAA0408, DPYSL3,
MED7, RNF135, DUSP1, SFXN3, SLC25A25, PRKAA1, FAM184A, MIGA2, NOXRED1, PAQR9, COQ10B, KLF4, CRYBB3, BASP1, DNAJB1, KDR, ENAH, SUGP1, TMEM204, BTNL9, CNPY4, G6PC1, DXO, GIMAP6, KAZN,
ACRV1, ARMC12, RPS6KA6, LTBP3, RBP7, TSPAN8, NEDD9, CCNE1, NOTCH3, TUBE1, RPS21, TSHZ1, TSPAN6, KBTBD3, NEK8, SLC10A3, POLR2H, KAT6A, SYNC, PARVB, ABCA8, MEF2A, SLC7A11, BCL6B, INSIG1,
SOCS2, KCNQ2, METTL8, HBZ, WDR19, CCDC40, TBC1D19, SLC16A6, C1GALT1C1, IFIT1B

Decreased expression (231):
ABI1, ACR, ACVR1B, ADHFE1, ADIPOQ, AFAP1L2, AFF1, AGBL3, AGTR2, AKT2, ALDH3A1, ALDH3A2, ALOX5AP, ANAPC1, ANKRD40, ANKRD7, ARFGAP2, ARFGEF3, ARHGAP21, ARRDC2, ARRDC3, ASB14, ASB15, ASNS, ATP5F1A,
ATP5MC1, BCL2A1, BPGM, BUB1, C6, CA5B, CAMK4, CBY2, CCDC116, CCDC159, CCDC43, CCNC, CD163, CD1D, CD302, CD8B, CDC37L1, CDH4, CDK2AP1, CDK5, CDKL4, CDO1, CEBPA, CFAP97, CHRD,
CIDEA, CIRBP, CLDND1, CLIP4, CRB1, CYB5A, CYP2F1, CYTL1, DBT, DENND2A, DNAH17, DNAJC14, DNASE2, DNPH1, DOC2B, DRC5, DUSP7, DYNC2I2, DYNLT1, EBF4, EFCAB11, EIF4E2, EXOSC10, FAH, FASN,
FBXO3, FBXO9, FBXW9, FGF12, FNBP4, GABARAP, GABRR2, GADD45G, GALNT15, GLB1L2, GNMT, GOLGA4, GPHN, GPT2, GRAMD1B, GRM4, H2BC11, H3C7, H4C12, HACD2, HCRTR1, HCRTR2, HMOX1, HOXB5, HP,
HTR1F, HTRA1, IGSF8, IKZF4, IL11RA, IL6R, ING4, ITGA7, KANSL3, KCNJ1, KIF1B, KITLG, KLF15, LCN2, LEP, LGALS3, LGALS4, LMO4, LRIG2, MACROD1, MAGED2, MAGI3, MAPK8IP2, MATCAP2, MBL2,
MFSD6L, MIB1, MKRN2, MMP10, MOCS2, MPP3, MRPL46, MRRF, MSC, MUSK, MYBPH, NADK, NAGK, NEMP2, NFIL3, NPRL2, NPVF, NXPH1, OSGEP, PCDHB12, PDCD1LG2, PDE3B, PDE4DIP, PDGFC, PEG3,
PELI1, PIGM, PLEKHG4, PLPBP, PNMT, PPP1R3A, PRIMA1, PRKAR2B, PROM1, PRXL2A, PSAT1, PSMD2, PSMF1, PYGL, RAB22A, RAPGEF4, RASSF4, RBP4, RC3H1, REEP1, REG1A, RFTN2, RHBDL3, RNF207, RPL17,
S1PR4, SCD, SCO1, SDHC, SERINC1, SERPINB5, SGMS2, SHC2, SLC17A6, SLC22A8, SLC24A3, SLC2A3, SLC30A2, SLC35A4, SLC35D1, SLC36A2, SLC38A3, SLC43A1, SLC7A8, SLC9B1, SNRNP27, SNX31, SOX15, SPCS3, SPP2,
ST3GAL6, TARS3, TBC1D1, TEX14, TF, TFCP2L1, THBS3, TLR7, TMEM45B, TMEM82, TMPRSS11F, TNR, TOR3A, TRARG1, TRO, TTBK2, TTI2, UBE2Z, UBXN1, UCP1, UQCRC1, VPS51, VSTM2B, VWA2, WNT4,
ZIC5, ZNF253, ZNF277, ZNF536, ZNF717, ZNF773

Study: GDS5054
Link: http://www.ncbi.nlm.nih.gov/geo/query/acc.cgi?acc=GDS5054
